Gene set: MGS63 Human exercised vastus lateralis v leg PMID 14519196
Species: Homo sapiens
Database: Enrichr library SysMyo Muscle Gene Sets
Study: PMID:14519196
Set type: genes differentially expressed in disease samples or models against controls
Resource: http://sys-myo.rhcloud.com/

Down-regulated or lower (9):
- RP11-80H18.3
- CLPX (caseinolytic mitochondrial matrix peptidase chaperone subunit X)
- RPP14 (ribonuclease P/MRP subunit p14)
- PMVK (phosphomevalonate kinase)
- CDC23 (cell division cycle 23)
- TGM3 (transglutaminase 3)
- MITF (melanocyte inducing transcription factor)
- SH3GLB1 (SH3 domain containing GRB2 like, endophilin B1)
- GSTM1 (glutathione S-transferase mu 1)
